Organism: Homo sapiens
Source: Harmonizome dataset Tahoe Therapeutics Tahoe 100M Perturbation Atlas
Set type: drug perturbation
Association: gene-drug perturbation associations by differential expression of gene following drug perturbation
Measurement: gene expression by RNA-seq

Increased expression (100):
FN1, COL6A3, FTH1, CALR, MYH9, VEGFA, MT2A, EEF2, TMSB4X, ACTG1, TMSB10, ADM, PTMA, PLEC, COL6A1, KCNMA1, FLNA, COL5A1, APP, PPP1R15A, TM4SF1, BHLHE40, TMED9, LOXL2, PLEKHA4,
RPL7A, SMAD3, RPS3, RPN1, SPTBN1, COL6A2, NAV2, NPM1, NFE2L1, RPL13A, SF3A1, COL7A1, ITGA5, ST3GAL1, RPL23, SDC4, HLA-B, RPL19, HSPA8, HNRNPA2B1, AHNAK, RPL12, RPS19, RPL3, ANKRD11,
UBR4, EEF1D, SERPINE1, POLR2A, EHBP1L1, SUPT5H, MICAL2, RPL37A, RPL35A, MYL6, PRELID2, COL4A1, HLA-C, CTSB, CAMTA1, RPS17, EEF1G, CNOT12, COL4A2, RPL36, RPL26, YWHAZ, MKI67, NUCB1, EIF3D,
EIF3A, EIF4H, RPL11, HIVEP2, FSTL1, ACTN4, ZMIZ1, DNAJC5, PLAUR, RPL4, SHB, COPG1, TNIP1, DDIT4, SRRM2, PDIA4, LMNA, SEPTIN9, ITPR3, ITGA11, PLAU, SMTN, YBX1, ANKRD12, EIF4A1

Decreased expression (100):
- VIM (vimentin)
- NDRG1 (N-myc downstream regulated 1)
- GAPDH (glyceraldehyde-3-phosphate dehydrogenase)
- IGFBP3 (insulin like growth factor binding protein 3)
- HSPA5 (heat shock protein family A (Hsp70) member 5)
- COL1A2 (collagen type I alpha 2 chain)
- SPARC (secreted protein acidic and cysteine rich)
- PLOD2 (procollagen-lysine,2-oxoglutarate 5-dioxygenase 2)
- TIMP3 (TIMP metallopeptidase inhibitor 3)
- PABPC1 (poly(A) binding protein cytoplasmic 1)
- FNDC3B (fibronectin type III domain containing 3B)
- NKAIN3 (sodium/potassium transporting ATPase interacting 3)
- VCAN (versican)
- ITGB1 (integrin subunit beta 1)
- FBN1 (fibrillin 1)
- ZBTB20 (zinc finger and BTB domain containing 20)
- COL1A1 (collagen type I alpha 1 chain)
- PDIA3 (protein disulfide isomerase family A member 3)
- CADM1 (cell adhesion molecule 1)
- LDHA (lactate dehydrogenase A)
- SEMA5A (semaphorin 5A)
- IL6ST (interleukin 6 cytokine family signal transducer)
- CD44 (CD44 molecule (IN blood group))
- SLC39A14 (solute carrier family 39 member 14)
- LOX (lysyl oxidase)
- DPYD (dihydropyrimidine dehydrogenase)
- ERO1A (endoplasmic reticulum oxidoreductase 1 alpha)
- CXCL8 (C-X-C motif chemokine ligand 8)
- PFN1 (profilin 1)
- HILPDA (hypoxia inducible lipid droplet associated)
- PARP14 (poly(ADP-ribose) polymerase family member 14)
- TAX1BP1 (Tax1 binding protein 1)
- TRAM1 (translocation associated membrane protein 1)
- MAP1B (microtubule associated protein 1B)
- ASPH (aspartate beta-hydroxylase)
- CLIC4 (CLIC family member 4)
- DSTN (destrin, actin depolymerizing factor)
- PSD3 (pleckstrin and Sec7 domain containing 3)
- RICTOR (RPTOR independent companion of MTOR complex 2)
- LMAN1 (lectin, mannose binding 1)
- DCBLD2 (discoidin, CUB and LCCL domain containing 2)
- BNIP3L (BCL2 interacting protein 3 like)
- NRP1 (neuropilin 1)
- MARCKS (myristoylated alanine rich protein kinase C substrate)
- PHLDA1 (pleckstrin homology like domain family A member 1)
- PDIA6 (protein disulfide isomerase family A member 6)
- F3 (coagulation factor III, tissue factor)
- EDIL3 (EGF like and discoidin domains 3)
- DLG1 (discs large MAGUK scaffold protein 1)
- TAPBP (TAP binding protein)
- NR3C1 (nuclear receptor subfamily 3 group C member 1)
- TGFBI (transforming growth factor beta induced)
- MT1X (metallothionein 1X)
- ZFPM2 (zinc finger protein, FOG family member 2)
- GOLGA4 (golgin A4)
- HSP90B1 (heat shock protein 90 beta family member 1)
- ZNF292 (zinc finger protein 292)
- TRPS1 (transcriptional repressor GATA binding 1)
- GLIS3 (GLIS family zinc finger 3)
- CANX (calnexin)
- POSTN (periostin)
- ALCAM (activated leukocyte cell adhesion molecule)
- P4HA1 (prolyl 4-hydroxylase subunit alpha 1)
- SEPTIN7 (septin 7)
- IER3 (immediate early response 3)
- GBE1 (1,4-alpha-glucan branching enzyme 1)
- EIF2AK2 (eukaryotic translation initiation factor 2 alpha kinase 2)
- MBNL1 (muscleblind like splicing regulator 1)
- MAP4 (microtubule associated protein 4)
- CYB5R3 (cytochrome b5 reductase 3)
- LTBP1 (latent transforming growth factor beta binding protein 1)
- LIMS1 (LIM zinc finger domain containing 1)
- ELL2 (elongation factor for RNA polymerase II 2)
- CNTN5 (contactin 5)
- RPLP0 (ribosomal protein lateral stalk subunit P0)
- QKI (QKI, KH domain containing RNA binding)
- RBMS3 (RNA binding motif single stranded interacting protein 3)
- LGALS1 (galectin 1)
- USP34 (ubiquitin specific peptidase 34)
- MAP1LC3B (microtubule associated protein 1 light chain 3 beta)
- ATP13A3 (ATPase 13A3)
- ARRDC3 (arrestin domain containing 3)
- CAV1 (caveolin 1)
- USP3 (ubiquitin specific peptidase 3)
- ZFP36L1 (ZFP36 like 1 zinc finger CCCH-type)
- RTN4 (reticulon 4)
- SOD2 (superoxide dismutase 2)
- ITGAV (integrin subunit alpha V)
- MED13L (mediator complex subunit 13L)
- DST (dystonin)
- HMGA2 (high mobility group AT-hook 2)
- PRRC1 (proline rich coiled-coil 1)
- SBF2 (SET binding factor 2)
- OXR1 (oxidation resistance 1)
- S100A10 (S100 calcium binding protein A10)
- SEC31A (SEC31 homolog A, COPII component)
- PGK1 (phosphoglycerate kinase 1)
- NREP (neuronal regeneration related protein)
- TMEM123 (transmembrane protein 123)
- TFPI (tissue factor pathway inhibitor)

Gene set: Mebendazole_HS-578T
Mebendazole perturbation in HS-578T cell line (Tahoe Therapeutics)
